BRD-K17953061_-666_MCF7_6.0_h_10.0_um
Homo sapiens, Harmonizome dataset LINCS L1000 CMAP Signatures of Differentially Expressed Genes for Small Molecules

Set type: small molecule perturbation
Association: gene-small molecule associations by differential expression of gene following small molecule perturbation
Measurement: gene expression by L1000 assay

Increased expression (90):
- 1060P11.3
- ADD3 (adducin 3)
- ADGRL4 (adhesion G protein-coupled receptor L4)
- AEBP1 (AE binding protein 1)
- AIDA (axin interactor, dorsalization associated)
- ALDOB (aldolase, fructose-bisphosphate B)
- ANXA1 (annexin A1)
- ANXA4 (annexin A4)
- AZGP1 (alpha-2-glycoprotein 1, zinc-binding)
- C1RL (complement C1r subcomponent like)
- CALD1 (caldesmon 1)
- CAV1 (caveolin 1)
- CAV2 (caveolin 2)
- CCND2 (cyclin D2)
- CD24 (CD24 molecule)
- CD74 (CD74 molecule)
- CD9 (CD9 molecule)
- CFB (complement factor B)
- CLC (Charcot-Leyden crystal galectin)
- CLEC2B (C-type lectin domain family 2 member B)
- COL1A2 (collagen type I alpha 2 chain)
- COL3A1 (collagen type III alpha 1 chain)
- COL6A1 (collagen type VI alpha 1 chain)
- COL6A3 (collagen type VI alpha 3 chain)
- CPE (carboxypeptidase E)
- CTSK (cathepsin K)
- CYBRD1 (cytochrome b reductase 1)
- DEPP1 (DEPP autophagy regulator 1)
- DKK3 (dickkopf Wnt signaling pathway inhibitor 3)
- DOK5 (docking protein 5)
- DPP4 (dipeptidyl peptidase 4)
- DPYSL3 (dihydropyrimidinase like 3)
- EIF5A (eukaryotic translation initiation factor 5A)
- F11R (F11 receptor)
- FABP4 (fatty acid binding protein 4)
- FHL1 (four and a half LIM domains 1)
- FILIP1L (filamin A interacting protein 1 like)
- FN1 (fibronectin 1)
- FSD1 (fibronectin type III and SPRY domain containing 1)
- GBP1 (guanylate binding protein 1)
- GBP2 (guanylate binding protein 2)
- GJA1 (gap junction protein alpha 1)
- GNG11 (G protein subunit gamma 11)
- GUCY1A1 (guanylate cyclase 1 soluble subunit alpha 1)
- IDO1 (indoleamine 2,3-dioxygenase 1)
- IL13RA1 (interleukin 13 receptor subunit alpha 1)
- LAPTM4B (lysosomal protein transmembrane 4 beta)
- LOC100505650
- LRRC17 (leucine rich repeat containing 17)
- MAN1A1 (mannosidase alpha class 1A member 1)
- MAPK1 (mitogen-activated protein kinase 1)
- MME (membrane metalloendopeptidase)
- MMP9 (matrix metallopeptidase 9)
- MYOF (myoferlin)
- NMU (neuromedin U)
- NT5E (5'-nucleotidase ecto)
- OLFM4 (olfactomedin 4)
- PEG10 (paternally expressed 10)
- PI4KA (phosphatidylinositol 4-kinase alpha)
- PLA2G2A (phospholipase A2 group IIA)
- PRAME (PRAME nuclear receptor transcriptional regulator)
- PRG2 (proteoglycan 2, pro eosinophil major basic protein)
- PRKACB (protein kinase cAMP-activated catalytic subunit beta)
- PRKAR2B (protein kinase cAMP-dependent type II regulatory subunit beta)
- PTGS1 (prostaglandin-endoperoxide synthase 1)
- RAB13 (RAB13, member RAS oncogene family)
- RARRES2 (retinoic acid receptor responder 2)
- RFTN1 (raftlin, lipid raft linker 1)
- RGCC (regulator of cell cycle)
- RGS5 (regulator of G protein signaling 5)
- S100A8 (S100 calcium binding protein A8)
- SAT1 (spermidine/spermine N1-acetyltransferase 1)
- SCG5 (secretogranin V)
- SCGB2A1 (secretoglobin family 2A member 1)
- SCNN1A (sodium channel epithelial 1 subunit alpha)
- SERPINA1 (serpin family A member 1)
- SNAP29 (synaptosome associated protein 29)
- SOCS2 (suppressor of cytokine signaling 2)
- SPARC (secreted protein acidic and cysteine rich)
- STEAP1 (STEAP family member 1)
- TCF4 (transcription factor 4)
- TCIRG1 (T cell immune regulator 1, ATPase H+ transporting V0 subunit a3)
- TFPI2 (tissue factor pathway inhibitor 2)
- TGFBR2 (transforming growth factor beta receptor 2)
- TMEM158 (transmembrane protein 158)
- TMSB15A (thymosin beta 15A)
- TPM2 (tropomyosin 2)
- UGP2 (UDP-glucose pyrophosphorylase 2)
- VNN1 (vanin 1)
- VTCN1 (V-set domain containing T cell activation inhibitor 1)

Decreased expression (159):
JADE2, H2AX, CENPA, RPP38, SLC30A1, CDKN1A, PPP2R2A, PPM1D, ITPR1, INTS5, MSL2, PTGES, SIX1, CCNF, DBF4, TOB1, HBEGF, ACBD3, BLCAP, COIL, USP6NL, DNAJB1, BST2, ZBTB11, TXLNA,
MCL1, KYNU, TLE3, DDX28, WIPF2, CDC25A, TXNRD1, TFF1, KCNK1, PPFIBP2, LY86, BAMBI, SLC19A2, CA12, PFKP, TIMM22, AURKA, BRPF1, FASTKD5, JARID2, BAG3, ZNF185, MYC, JUNB, SETD5,
CHD1, DDIT4, NOL11, NRIP1, GABPB1, FZD7, NUP58, NUP98, RYBP, VGLL4, DPF2, IER3, IGF1R, PLA2G15, MAGEA1, SCAF8, TSKU, ZNF443, POLG2, MCM10, TBP, FA2H, CDCA4, RBM15, KRT7,
PLAC8, ADO, AGR2, CEBPA, IER2, SFN, ID2, SELL, ATP1B1, SLC3A2, GPRC5A, KRT17, MAPK6, LAT2, GAS1, PER2, TBX2, SNAPC1, SOX4, SLC5A3, APPBP2, BAG5, SATB1, HEXIM1, SMG8,
UPF2, CEBPB, EHD1, GNAS, KIN, MED13, DCLRE1C, TGFBR3, ELF1, TLK2, GOSR1, GTF2E1, BRD2, WEE1, ARL4A, HSPA1A, IMP3, CHPT1, IER5, PLK1, CYP1B1, ZNF217, SESN1, CDC42EP4, JMJD6,
KCTD5, STK26, RIOX1, YRDC, TASOR2, SUV39H1, RABIF, PLAGL2, XBP1, STIL, TNPO1, RLF, ZCCHC2, ARID4B, TSC22D2, CHSY1, EIF5, GATA3, HSPA4L, KDM5B, SERTAD2, NFKBIA, SLC6A14, BLM, KLF4,
LRP8, KDM2A, DKK1, CLU, RNH1, SMAD7, MYB, CHERP, RRP8
